BRD-K07667918_linsitinib_SKBR3_3_h_3.33_um
Homo sapiens, Harmonizome dataset LINCS L1000 CMAP Signatures of Differentially Expressed Genes for Small Molecules

Set type: small molecule perturbation
Association: gene-small molecule associations by differential expression of gene following small molecule perturbation
Measurement: gene expression by L1000 assay

Increased expression (39):
- 1060P11.3
- ADGRG2 (adhesion G protein-coupled receptor G2)
- AKR1B10 (aldo-keto reductase family 1 member B10)
- AKR1C3 (aldo-keto reductase family 1 member C3)
- ALOX15B (arachidonate 15-lipoxygenase type B)
- BCL11B (BCL11 transcription factor B)
- BCL2A1 (BCL2 related protein A1)
- BRD4 (bromodomain containing 4)
- CAV1 (caveolin 1)
- CD52 (CD52 molecule)
- CIAO3 (cytosolic iron-sulfur assembly component 3)
- CPE (carboxypeptidase E)
- CSTA (cystatin A)
- DAPK1 (death associated protein kinase 1)
- DUSP2 (dual specificity phosphatase 2)
- FABP4 (fatty acid binding protein 4)
- GAS1 (growth arrest specific 1)
- GNAI1 (G protein subunit alpha i1)
- HES1 (hes family bHLH transcription factor 1)
- HOPX (HOP homeobox)
- IGFBP4 (insulin like growth factor binding protein 4)
- IL6 (interleukin 6)
- KRT7 (keratin 7)
- MAFF (MAF bZIP transcription factor F)
- NR0B1 (nuclear receptor subfamily 0 group B member 1)
- PI3 (peptidase inhibitor 3)
- POSTN (periostin)
- PRKCB (protein kinase C beta)
- PTGES (prostaglandin E synthase)
- RAB31 (RAB31, member RAS oncogene family)
- RAD23A (RAD23 nucleotide excision repair protein A)
- SLC16A1 (solute carrier family 16 member 1)
- SLC38A1 (solute carrier family 38 member 1)
- SLC38A2 (solute carrier family 38 member 2)
- SLCO4A1 (solute carrier organic anion transporter family member 4A1)
- TFPI2 (tissue factor pathway inhibitor 2)
- TIPARP (TCDD inducible poly(ADP-ribose) polymerase)
- TMEM158 (transmembrane protein 158)
- ZFAND5 (zinc finger AN1-type containing 5)

Decreased expression (25):
- AGT (angiotensinogen)
- SDC2 (syndecan 2)
- LAPTM4B (lysosomal protein transmembrane 4 beta)
- OLR1 (oxidized low density lipoprotein receptor 1)
- IGFBP7 (insulin like growth factor binding protein 7)
- FOLR1 (folate receptor alpha)
- CFD (complement factor D)
- MICB (MHC class I polypeptide-related sequence B)
- ESRP1 (epithelial splicing regulatory protein 1)
- MT1E (metallothionein 1E)
- EXPH5 (exophilin 5)
- VAMP8 (vesicle associated membrane protein 8)
- LYN (LYN proto-oncogene, Src family tyrosine kinase)
- OLFM4 (olfactomedin 4)
- PBX3 (PBX homeobox 3)
- GMPR2 (guanosine monophosphate reductase 2)
- ASRGL1 (asparaginase and isoaspartyl peptidase 1)
- SEC11A (SEC11 homolog A, signal peptidase complex subunit)
- DSG2 (desmoglein 2)
- BBOX1 (gamma-butyrobetaine hydroxylase 1)
- PCLAF (PCNA clamp associated factor)
- SCGB2A1 (secretoglobin family 2A member 1)
- EIF4B (eukaryotic translation initiation factor 4B)
- CST1 (cystatin SN)
- OXA1L (OXA1L mitochondrial inner membrane insertase)
